Organism: Homo sapiens
Source: CM4AI KOLF21J CRISPRi Gene Perturbation Atlas, Harmonizome

Up-regulated genes (247):
ABCC11, ACKR2, ACTR3B, ADAMTS19, ADCY5, ADGRD1, ADSL, AGR2, AKR7A2, AKR7L, AP1M2, ARHGAP15, ARMCX5-GPRASP2, ATP6V0E2, AVPR1A, BFSP2, BRICD5, BRS3, BRSK2, C16orf78, C20orf144, C2orf66, CAND1, CASKIN1, CASP4,
CASP5, CBX6, CCR4, CEACAM8, CFAP54, CHID1, CHPT1, CHRD, CILP, CLEC4C, CLEC7A, CLRN2, COL19A1, COX7B, CPSF4, CREM, CSF1R, CTRB1, CTSL, CXCR2, CXorf58, DCAF12L2, DCST1, DDX53, DEFB131A,
DENND2B, DIPK1C, DIPK2A, DNAH8, DNAI7, DNAJC22, DNASE2B, DNMT3L, DQX1, DRD2, DUSP29, EDAR, ELOVL5, EPGN, ETV3, EXOC1L, FBXO40, FGF6, FGR, FNDC11, FNDC9, FRMD4B, FSIP2, GALP, GATA3,
GDA, GJB1, GLUD2, GPR22, GSC, H2BK1, H3-5, HCRTR2, HIGD1C, HK3, HOPX, HRCT1, HTR3C, HUS1B, IDH3G, IGFL2, IL16, IL26, IRF8, ISM1, ITPKA, KCNE1, KCNE4, KCNJ9, KIF25,
KLF17, KLHL6, KLHL7, KLK12, LASP1NB, LBX1, LCN1, LHFPL6, LILRB3, LOC124900192, LOC124903372, LRRC56, LRRC7, LRRC74B, LRRD1, LRTM3, LY6H, MAGEA4, MAP3K14, MC1R, MEIS1, MESD, MFAP5, MLC1, MMP13,
MPV17, MRPL11, MT1E, MUC13, MUC22, MYH2, MYL2, NAPG, NHLRC1, NIPAL4, NMUR2, NOTUM, NPIPA9, NR1H2, NUPR1, NXPE1, ODF1, OIT3, OR10AG1, OR1B1, OR2L2, OR2L5, OR51I2, OR56A4, OTOP1,
PACS1, PAX2, PCDHB8, PCDHGA2, PCDHGB5, PCYT1B, PDCD10, PDK1, PDK4, PEX6, PHOX2A, PITPNM3, PIWIL3, PLCXD1, PLCZ1, PLEKHD1, PLEKHG7, PODNL1, POF1B, POTEJ, PPBP, PRH2, PRODH2, PRPH, PRR15L,
PRSS33, PSG8, PSMA8, PSMD7, PTGDR2, PTGFR, PTGIR, PTPN22, PTTG2, RAB6D, RABGEF1, RASSF6, RGS2, RNF157, RTF2, SASS6, SDR9C7, SDS, SERTM2, SHCBP1L, SHISA8, SIX6, SLC17A3, SLC22A11, SLC25A32,
SLC38A10, SLCO1B3, SLCO2A1, SLIT2, SLITRK5, SPATA19, SPATA31G1, SPATA4, SPDEF, SRD5A2, ST6GALNAC1, STAP1, STRIT1, STXBP4, TBC1D22B, TBX1, TBX20, TBX3, TBXT, TDRD12, TFB2M, TIPE2, TM4SF1, TMEM132C, TMEM205,
TNFRSF4, TRIM15, TRIM31, TRIM32, TSPAN1, TSSC4, TTC16, TUBB8, TXNDC2, TYROBP, UBL3, UBQLNL, UPB1, USP13, VCX3B, WFDC2, YAE1, ZAP70, ZC3H11A, ZNF22, ZNF268, ZNF804B

Silenced gene: NKTR
